# Adagrasib_Hs 766T

Organism: Homo sapiens
Source: Harmonizome dataset Tahoe Therapeutics Tahoe 100M Perturbation Atlas
Set type: drug perturbation
Association: gene-drug perturbation associations by differential expression of gene following drug perturbation
Measurement: gene expression by RNA-seq

Adagrasib perturbation in Hs 766T cell line (Tahoe Therapeutics)

Increased expression (100):
- AHNAK (AHNAK nucleoprotein)
- TMSB4X (thymosin beta 4 X-linked)
- HSPA5 (heat shock protein family A (Hsp70) member 5)
- HSP90B1 (heat shock protein 90 beta family member 1)
- HSP90AB1 (heat shock protein 90 alpha family class B member 1)
- ANXA1 (annexin A1)
- PTMA (prothymosin alpha)
- MYH9 (myosin heavy chain 9)
- ENO1 (enolase 1)
- CANX (calnexin)
- KRT17 (keratin 17)
- NPM1 (nucleophosmin 1)
- TRIO (trio Rho guanine nucleotide exchange factor)
- ATP1B1 (ATPase Na+/K+ transporting subunit beta 1)
- CALR (calreticulin)
- BHLHE40 (basic helix-loop-helix family member e40)
- LDHA (lactate dehydrogenase A)
- ARL6IP1 (ARL6 interacting reticulophagy regulator 1)
- KLF5 (KLF transcription factor 5)
- OGA (O-GlcNAcase)
- RPL4 (ribosomal protein L4)
- KRT6A (keratin 6A)
- H1-0 (H1.0 linker histone)
- SQLE (squalene epoxidase)
- KDM3A (lysine demethylase 3A)
- UBC (ubiquitin C)
- TPT1 (tumor protein, translationally-controlled 1)
- PGK1 (phosphoglycerate kinase 1)
- HNRNPU (heterogeneous nuclear ribonucleoprotein U)
- LMO7 (LIM domain 7)
- HSPA8 (heat shock protein family A (Hsp70) member 8)
- RPS3 (ribosomal protein S3)
- PPP1R15A (protein phosphatase 1 regulatory subunit 15A)
- CAVIN1 (caveolae associated protein 1)
- HLA-E (major histocompatibility complex, class I, E)
- SCD (stearoyl-CoA desaturase)
- ANLN (anillin, actin binding protein)
- EZR (ezrin)
- RPL3 (ribosomal protein L3)
- APP (amyloid beta precursor protein)
- RPL14 (ribosomal protein L14)
- BZW1 (basic leucine zipper and W2 domains 1)
- EEF1A1 (eukaryotic translation elongation factor 1 alpha 1)
- TNIP1 (TNFAIP3 interacting protein 1)
- TIMP3 (TIMP metallopeptidase inhibitor 3)
- HDLBP (high density lipoprotein binding protein)
- CEP250 (centrosomal protein 250)
- MKI67 (marker of proliferation Ki-67)
- EHBP1L1 (EH domain binding protein 1 like 1)
- ST3GAL6 (ST3 beta-galactoside alpha-2,3-sialyltransferase 6)
- AHNAK2 (AHNAK nucleoprotein 2)
- CUL4B (cullin 4B)
- RPL13A (ribosomal protein L13a)
- ARRDC3 (arrestin domain containing 3)
- DYNC1H1 (dynein cytoplasmic 1 heavy chain 1)
- RAI14 (retinoic acid induced 14)
- NFATC2 (nuclear factor of activated T cells 2)
- CSDE1 (cold shock domain containing E1)
- MEGF6 (multiple EGF like domains 6)
- EEF2 (eukaryotic translation elongation factor 2)
- SF3B2 (splicing factor 3b subunit 2)
- MYL6 (myosin light chain 6)
- ARFGEF2 (ARF guanine nucleotide exchange factor 2)
- EIF4H (eukaryotic translation initiation factor 4H)
- PLEC (plectin)
- EMP1 (epithelial membrane protein 1)
- RPS27A (ribosomal protein S27a)
- ANXA2 (annexin A2)
- SDC4 (syndecan 4)
- RSL1D1 (ribosomal L1 domain containing 1)
- TPM3 (tropomyosin 3)
- CALU (calumenin)
- CALM2 (calmodulin 2)
- TMF1 (TATA element modulatory factor 1)
- NAB1 (NGFI-A binding protein 1)
- SRRM2 (serine/arginine repetitive matrix 2)
- PJA2 (praja ring finger ubiquitin ligase 2)
- RASA3 (RAS p21 protein activator 3)
- RAI1 (retinoic acid induced 1)
- CMPK1 (cytidine/uridine monophosphate kinase 1)
- PTTG1IP (PTTG1 interacting protein)
- RAD21 (RAD21 cohesin complex component)
- HNRNPA2B1 (heterogeneous nuclear ribonucleoprotein A2/B1)
- DSPP (dentin sialophosphoprotein)
- PDIA6 (protein disulfide isomerase family A member 6)
- SLC5A3 (solute carrier family 5 member 3)
- ARHGEF10 (Rho guanine nucleotide exchange factor 10)
- MACF1 (microtubule actin crosslinking factor 1)
- SRRM1 (serine and arginine repetitive matrix 1)
- SERINC1 (serine incorporator 1)
- HDGF (heparin binding growth factor)
- DDX3X (DEAD-box helicase 3 X-linked)
- DNAJC5 (DnaJ heat shock protein family (Hsp40) member C5)
- YWHAE (tyrosine 3-monooxygenase/tryptophan 5-monooxygenase activation protein epsilon)
- HNRNPH1 (heterogeneous nuclear ribonucleoprotein H1)
- KRT14 (keratin 14)
- DIDO1 (death inducer-obliterator 1)
- GNAI3 (G protein subunit alpha i3)
- IGFBP6 (insulin like growth factor binding protein 6)
- SQSTM1 (sequestosome 1)

Decreased expression (100):
- NDRG1 (N-myc downstream regulated 1)
- GAPDH (glyceraldehyde-3-phosphate dehydrogenase)
- IL1RAPL1 (interleukin 1 receptor accessory protein like 1)
- IGF2 (insulin like growth factor 2)
- DPYD (dihydropyrimidine dehydrogenase)
- EGR1 (early growth response 1)
- HSPG2 (heparan sulfate proteoglycan 2)
- FOXO1 (forkhead box O1)
- PODXL (podocalyxin like)
- LAMA5 (laminin subunit alpha 5)
- FOSL1 (FOS like 1, AP-1 transcription factor subunit)
- ZC3HAV1 (zinc finger CCCH-type containing, antiviral 1)
- POTEF (POTE ankyrin domain family member F)
- MT2A (metallothionein 2A)
- PALM2AKAP2 (PALM2 and AKAP2 fusion)
- NFAT5 (nuclear factor of activated T cells 5)
- MSN (moesin)
- RPS21 (ribosomal protein S21)
- CYB5R3 (cytochrome b5 reductase 3)
- BCL2L1 (BCL2 like 1)
- HLA-B (major histocompatibility complex, class I, B)
- RIN2 (Ras and Rab interactor 2)
- CD44 (CD44 molecule (IN blood group))
- DDX60L (DExD/H-box 60 like)
- PHLDA1 (pleckstrin homology like domain family A member 1)
- ACTN4 (actinin alpha 4)
- OSMR (oncostatin M receptor)
- LRRFIP1 (LRR binding FLII interacting protein 1)
- MBNL1 (muscleblind like splicing regulator 1)
- JMJD1C (jumonji domain containing 1C)
- TXNIP (thioredoxin interacting protein)
- KMT2E (lysine methyltransferase 2E (inactive))
- RAB7A (RAB7A, member RAS oncogene family)
- RPL35A (ribosomal protein L35a)
- LOC112694756 (uncharaterized LOC112694756)
- LUZP1 (leucine zipper protein 1)
- RIGI (RNA sensor RIG-I)
- MAP4K4 (mitogen-activated protein kinase kinase kinase kinase 4)
- IFITM1 (interferon induced transmembrane protein 1)
- PPDPF (pancreatic progenitor cell differentiation and proliferation factor)
- IFIT2 (interferon induced protein with tetratricopeptide repeats 2)
- FOXP1 (forkhead box P1)
- ITGA6 (integrin subunit alpha 6)
- RICTOR (RPTOR independent companion of MTOR complex 2)
- EFHD2 (EF-hand domain family member D2)
- CAV1 (caveolin 1)
- SLCO4A1 (solute carrier organic anion transporter family member 4A1)
- MUC5AC (mucin 5AC, oligomeric mucus/gel-forming)
- GNAS (GNAS complex locus)
- ZNFX1 (zinc finger NFX1-type containing 1)
- ZSWIM6 (zinc finger SWIM-type containing 6)
- RASAL2 (RAS protein activator like 2)
- IFITM3 (interferon induced transmembrane protein 3)
- PTPN12 (protein tyrosine phosphatase non-receptor type 12)
- SH3BGRL3 (SH3 domain binding glutamate rich protein like 3)
- ALCAM (activated leukocyte cell adhesion molecule)
- RAP1B (RAP1B, member of RAS oncogene family)
- CDKN2A (cyclin dependent kinase inhibitor 2A)
- MYADM (myeloid associated differentiation marker)
- RPS13 (ribosomal protein S13)
- TMSB10 (thymosin beta 10)
- PLS3 (plastin 3)
- N4BP2L2 (NEDD4 binding protein 2 like 2)
- CMIP (c-Maf inducing protein)
- FNDC3B (fibronectin type III domain containing 3B)
- HMGA1 (high mobility group AT-hook 1)
- B2M (beta-2-microglobulin)
- GRB10 (growth factor receptor bound protein 10)
- TAPBP (TAP binding protein)
- BCAR3 (BCAR3 adaptor protein, NSP family member)
- ITGB4 (integrin subunit beta 4)
- LRRC8A (leucine rich repeat containing 8 VRAC subunit A)
- SULF2 (sulfatase 2)
- PFN1 (profilin 1)
- NECTIN1 (nectin cell adhesion molecule 1)
- ITGA3 (integrin subunit alpha 3)
- IFI27 (interferon alpha inducible protein 27)
- FNDC3A (fibronectin type III domain containing 3A)
- ANKRD12 (ankyrin repeat domain 12)
- TGM2 (transglutaminase 2)
- IGFBP4 (insulin like growth factor binding protein 4)
- SHC1 (SHC adaptor protein 1)
- DOCK5 (dedicator of cytokinesis 5)
- SULF1 (sulfatase 1)
- RPS6 (ribosomal protein S6)
- WARS1 (tryptophanyl-tRNA synthetase 1)
- IFI44L (interferon induced protein 44 like)
- TINAGL1 (tubulointerstitial nephritis antigen like 1)
- CLIC4 (CLIC family member 4)
- DDX60 (DExD/H-box helicase 60)
- BRIP1 (BRCA1 interacting DNA helicase 1)
- DUSP5 (dual specificity phosphatase 5)
- KTN1 (kinectin 1)
- NEK7 (NIMA related kinase 7)
- RALY (RALY heterogeneous nuclear ribonucleoprotein)
- IFI44 (interferon induced protein 44)
- RTN4 (reticulon 4)
- CAPZA1 (capping actin protein of muscle Z-line subunit alpha 1)
- GNB1 (G protein subunit beta 1)
- DDAH1 (dimethylarginine dimethylaminohydrolase 1)
